Organism: Homo sapiens
Source: Harmonizome dataset LINCS L1000 CMAP CRISPR Knockout Consensus Signatures
Set type: gene perturbation
Association: gene-gene associations by differential expression of gene A following perturbation of gene B
Measurement: gene expression by L1000 assay

Increased expression (250):
FIS1, ADO, MGP, HOXC6, TGM2, AGR2, CEACAM5, NRN1, FABP4, ASPN, KRT13, S100P, ALDH3A1, RGS5, MYO5C, LY6D, SPRR3, MYH11, EPCAM, GPC3, SFN, TACSTD2, ABLIM1, SOBP, SERPINB4,
FXYD3, KRT19, SERPINB5, PTCH1, KRT6A, SHTN1, SFRP1, TSPAN8, CST3, TMEM204, SORD, A2M, SERPINB3, SERPINF1, CEACAM6, SLC6A14, NELL2, GNAS, TSPAN1, TFF3, WSB2, RUFY3, TACC2, RNF130, PALLD,
TNFSF10, LUM, GOLGA8A, MFAP4, CD93, AKR1B10, EMP2, ALDH1A3, AQP3, AKAP12, EGR2, RGCC, CDH1, CXCL1, TNS1, FXYD6, DHRS3, KRT8, RAB25, CCR2, EMP1, CASP7, PBX1, RBM34, C3,
FBLN5, C7, COL14A1, ALDH1A1, RETREG1, GPRC5A, TMPRSS4, ESRP1, DTX4, SCNN1A, AOC3, S100A2, ARID1A, CST1, IGF1, SCD, ANOS1, RHCG, GSN, TFF1, NCAM1, SH3BP4, SERPINA1, CXADR, ST14,
CHRDL1, KRT18, CYP4B1, ASAP2, MSMB, NEBL, KYNU, ZDHHC6, FBLN1, MSLN, IL1RN, YBX3, MMP12, NR2F2, LPP, PCBP2, PTK2, SPARCL1, GPX2, SLC25A6, MTUS1, MUC5B, DSG3, SETBP1, SERPINB6,
FA2H, SPOCK2, LGALS13, ACKR3, MXRA5, COL15A1, SEMA3B, CADPS2, PNN, PGD, CLEC11A, MPZL2, ADH1B, RBMS1, SERINC5, PRELP, ETS2, TCN1, LIMCH1, ELP1, PI3, ANXA3, MOCOS, NASP, TCIM,
BAG1, ANXA5, KLF4, ESRP2, INSR, TRIB2, TIGAR, RIPK4, C1S, FMOD, NCK1, PLN, SASH1, ASAP1, GPD1L, EEF1D, GZMA, TBX3, TMEM135, GNA11, RBM5, BMP7, MUC4, ECPAS, LAMA2,
OAS3, DEFB4A, HNRNPA1, SETD5, EIF2S3, NPIPB3, STIMATE, FILIP1L, NTRK2, KRT17, SOX11, COPS7A, ADGRF5, GABRE, SLC7A7, ADAMTSL3, PILRB, C1R, PSMC3, HSPG2, FGL2, LAD1, TRPM4, AP2M1, CES1,
TBC1D8, PPFIBP2, SLC5A6, LOC105375355, LAMB3, PI4KA, KIF14, EIF6, TCF25, SERPINB9, HOXB7, ABCC5, SPRR1B, PPL, LAMP3, TFDP1, ADH7, KRT6B, ACTA2, DPT, C1orf115, LDB2, PRKCZ, KMT5B, EPS8,
CLIC5, TGFBI, ZKSCAN1, ACAA1, TMPRSS2, RARRES1, GCNT3, VWF, TRIM29, RNH1, BHLHE41, GLG1, CD99, GREM1, GSTT1, WFDC1, CDS1, PCSK5, OGN, RPS26, PACSIN3, CYP26B1, IDH3A, CRTC3, SAMHD1

Decreased expression (250):
TIMM22, HSPB1, HS2ST1, TNNT1, HERPUD1, SSBP2, GJA1, PITX3, SRGN, HTRA1, ANPEP, LRRC17, CHI3L1, HBD, SAMSN1, EREG, TFPI, MFAP3L, PPP1R3C, EMX2, RGS4, E2F2, HK1, TUFT1, TFPI2,
SCGB1D2, SERPINB2, EVI2A, SCGB2A1, TXNIP, BBOX1, FST, ATP2B1, MARCKS, PDGFD, MT1E, PNMA2, SLC2A5, EMP3, LOXL2, MS4A1, MT1X, MT1H, MT1HL1, CA12, MT1G, SUPV3L1, RTN2, QPRT, KCNMA1,
IFITM1, VTCN1, GALNT1, MCTP1, LEPR, BTK, SCRG1, SIRT3, GPR88, MLLT3, TSPAN5, ARG1, KLK5, THBS1, FTH1, PEG10, CGA, DNMT3B, VCAM1, PDGFC, ERAP1, MAP1LC3B, GALNT10, VEGFC, SST,
SERPINE2, CTBS, BCAT1, ARMCX2, ALOX5, AAMDC, DIRAS3, BASP1, GBE1, IFITM2, SPINK2, CPA3, LRRC40, EFNB2, WT1, SERHL2, GUCY1B1, LYPLA1, FXYD5, EFHC2, F2RL1, IRX5, MGAM, SIX3, DOK5,
BMP2K, AQP1, GLS, LTF, TYRP1, DNAJA3, OXTR, SLC17A3, DEPTOR, LY96, CYP1B1, NFE2, DDX6, CPB1, DPYD, ANO3, ZNF395, ACTR3, MEIS2, PHACTR1, P4HA1, NPR3, SLC15A2, SMURF2, LDOC1,
PENK, BHMT, ATP8B4, RCAN1, TOX, SKP1, CRYAB, JCHAIN, GNG11, DIPK1A, MT1F, CKAP4, NNMT, ALCAM, COA3, ADGRE1, CTSD, TDO2, CD59, IFI6, KLF10, DAB2, KRAS, PRG2, EHD2,
ALAS2, DLK1, THY1, CCNG2, TIPRL, CPM, CNN3, IFIT2, CEMIP, SIRT5, ACSM3, NRCAM, PLEKHM1, SERPINH1, SCN3A, TMEM158, ALG8, ALDH8A1, ID3, RALA, NAT1, ABCD3, TFAP2A, NEUROD1, GLIPR1,
CD69, FJX1, TUBB2B, TIMM9, IFI30, NSG1, UGT2A3, MT2A, VNN1, PXDN, GOLPH3L, TSPAN12, SLC3A1, RASGRP3, ARHGAP22, NINJ2, HAVCR1, DCUN1D4, NRIP3, LOX, PDLIM4, LSP1, EAF2, ADD3, PRUNE2,
PELI1, NREP, MAP1A, ADAM9, TNFRSF12A, SSX2IP, FCGR2B, PGRMC2, ARHGEF28, GPNMB, IFI44, TGFB1, RAPGEF2, BLVRB, SCGB2A2, RYR3, GAP43, PCK1, S1PR1, ZNF124, ECM1, MYB, ORC1, ANKRD27, CD37,
PRDX4, NECTIN3, LY75, SLCO4C1, FGFR1, CD86, MAPK1IP1L, DNAJC6, RIDA, SGCE, ANKRD28, UROD, AP3S1, TMEM14B, GMFB, DPP4, RIT1, NOX1, RHOBTB1, LAMC1, C1GALT1, DNAJB14, CDH11, EXT1, FAM30A

Gene set: BTBD2
BTB (POZ) domain containing 2. The C-terminus of the protein encoded by this gene binds topoisomerase I. The N-terminus contains a proline-rich region and a BTB/POZ domain (broad-complex, Tramtrack and bric a brac/Pox virus and Zinc finger), both of which are typically involved in protein-protein interactions. Subcellularly, the protein localizes to cytoplasmic bodies. [provided by RefSeq, Jul 2008] (NCBI Entrez Gene Database, 55643)
Link: https://ncbi.nlm.nih.gov/gene/55643
